Gene set: SYK_druginhibition_284_GSE43510
Species: Homo sapiens
Database: Enrichr library Kinase Perturbations from GEO
Study: GSE43510
Set type: genes differentially expressed after knockdown, knockout, mutation or overexpression of the named gene
Resource: http://www.ncbi.nlm.nih.gov/geo/

Up-regulated or higher (300):
ZC3H4, FBXL3, TP53TG1, MDM4, ZNF608, NIBAN3, IGBP1, WASHC4, CNTRL, GGA2, TMEM243, BUB1, LAMB4, AHSA2P, YPEL5, ADD1, E2F7, RCSD1, METTL23, MAP4K4, MEIS2, NLRX1, TMX4, RPLP2, CCNG2,
TPST2, MSL3, ZSCAN16, MARCHF1, TRADD, NARF, CDYL2, KDM3B, PPARD, UBL3, PPP1R10, PIKFYVE, PNPLA8, AKT2, SH3KBP1, ABAT, IFFO1, TCF4, MAD1L1, ISG20, ELK3, LITAF, DPEP2, HLA-E, PTPN18,
GPR21, RNF41, PROCA1, RIMS3, POM121L12, TCF3, MYEF2, ATP6V1D, FOXO1, ENOX2, CDC25B, TMEM63B, MICAL1, COX7C, KIF4A, ARHGEF6, LETMD1, ARLN, PIM2, RASSF6, SACK1D, CDKN2C, SLC2A5, CYS1, FAM43A,
PHF1, STIM2, LEMD3, RCBTB2, CD40, STX7, PPP1R16B, ENGASE, ADPRM, DYNLT3, MTIF3, RMI2, PILRB, UBE2J1, BTN2A1, ZMAT3, EHD1, TRIP12, ICA1, HMMR, NCBP2, ARHGEF18, ANAPC16, GLCCI1, EXOC1,
COMMD6, OGT, KLHL2, RAC1, CXCR4, RBM5, AMZ1, SUSD3, CD52, DMRTC2, KLF6, UBAC2-AS1, POLH, BRD8, MSTN, SERF2, BMP7, GADD45A, CCDC92, SLC17A1, CYBC1, PCDH9, PPP3CA, SPDEF, MBD4,
MPZL1, PHIP, PSME1, CREBRF, PNISR, EBF1, LTB, CCP110, AICDA, RNF40, CHD2, FNBP1, CMTM6, CACFD1, SGCE, MPHOSPH8, AURKA, TIMELESS, NDUFB1, HRK, PPP1R18, HLA-DMB, FUCA1, ZMYM2, ZNF14,
NPR2, ST14, PHF11, ATOSA, CLK2, PAH, SLC35E3, TACC1, ORAI2, NPC2, MFHAS1, PIK3IP1, HPS1, CCDC198, PMAIP1, SEC14L1, TRIM55, TMEM167B, CCNG1, SARAF, PAX5, LPIN1, SEPTIN6, SEC11A, HECA,
FAM117A, SLC38A2, LYRM1, KANSL1-AS1, TMEM234, GIT2, PLTP, BACH2, GNG7, PIAS1, ARL6IP5, KRT10, USP53, SYK, BIRC3, GAK, PTPN1, HNRNPA2B1, IFNA5, IFT27, RPL28, H2AZ2, NEAT1, CCNI, RNFT2,
LSM14A, HTR2A, EPHA7, NAV1, PGLS, IFT81, ZC3H12D, BIRC5, BNIP3L, MAP1LC3B, FOXP1, JADE2, TBC1D10C, SAV1, MYLK, MCTP2, TUBA1A, STK10, ZKSCAN3, RHOH, SYTL2, PCED1B, MEF2C, CHMP7, FCRL1,
PAN2, ID3, JAK1, MAP6, CDK5RAP3, SMDT1, COQ5, CADM2-AS1, COPZ1, CD27, RASAL1, SNHG32, ZC3H11A, NCOA3, OAS1, LRTOMT, MBOAT2, EPCIP, BIRC2, MGME1, COL9A3, ZBED5, SKAP2, ARHGAP15, DHTKD1,
UHRF2, KANK2, SYNRG, TAX1BP1, DTX1, CHST15, PLEKHA2, VPREB1, MYLIP, TMEM107, BASP1, YIPF1, KHNYN, NT5C2, MED13, SP140, ASXL1, CAPN12, GORASP1, ARHGAP45, RAP1GAP, APOL4, UPF3A, RAB11A, TMEM87A,
SESN3, VPS52, ADAM17, SUSD6, RETREG2, SUB1, TNFSF13B, INTS6, MCCC1, CSNK1G3, ETS1, XRN1, NOL9, AACS, DAPP1, ATF7IP, PKIB, SAT1, PCTP, EDEM1, POF1B, ATP13A1, ARHGAP25, HIVEP2, LYPLAL1

Down-regulated or lower (300):
ITGB7, PPARGC1B, FKBP4, PSAT1, MTCH2, SPRYD7, RAN, TAF4B, PSMA3, ABCE1, MS4A1, COPS2, WDR36, CRIPAK, CCNY, PRPF19, NUP93, SF3A2, MANF, SLC7A5, C1QBP, QDPR, ZNF146, ATIC, ATP5F1A,
ACTR5, MMAA, KAT2A, SRM, DNAAF5, PDCD10, MTHFD1, CFL2, DCTPP1, HNRNPM, UMPS, SET, AGPAT5, PAICS, PLPBP, ATAD1, MAP4, VEGFA, ALG14, UTP14A, ATP5MC3, PTCD3, ARPP19, PRMT5, USP39,
PPCDC, LCK, KLHL7, GRSF1, SLC25A12, APEX1, VBP1, SNX8, GFUS, GLRX2, ABHD15, GPATCH4, TCHP, ENDOG, TXNL4B, HPRT1, WDR89, GTPBP3, BID, DIS3L, TRIAP1, RUVBL1, CEP43, FKBP2, TRIP13,
ISG20L2, EIF3I, NFIB, ORC5, GMNN, MRPL4, MACF1, PNP, DDX24, PITPNA, TRMT61B, SKIC8, XPO6, NOL11, POLR2B, TOMM20, PHB1, PAG1, PNO1, CNBP, GINS3, IKZF1, PRDX1, DCUN1D5, PDIA5,
AP4B1, MARS1, CCT4, UTP18, KIAA0930, NOP2, MTMR4, HK1, ZNF589, PPT1, PEX3, MTDH, DDIAS, EEF1AKMT1, CARNMT1, ADAT2, ALG8, TBL2, SSR1, WDR43, KLHL42, RAD51C, SAR1B, MTA1, MRPS31,
TXNL1, GARS1, DDB1, NDUFA12, LYAR, CDC25A, NDUFAF1, IPO11, NUDT5, NOC3L, POLR1B, TXLNG, TRAF4, EARS2, EP400P1, AGPAT3, NOC2L, HSPBAP1, TSFM, PPTC7, GTF3A, STXBP4, DDX20, NUDT3, VAMP8,
NUP37, SLC25A37, SRP19, ADSS2, TMEM38B, FTSJ1, MRPL20, PDIA6, UBAP2L, VARS2, GRPEL1, MALSU1, NOP16, COCH, CORO1C, FASTKD2, RTCB, ALDH18A1, TIMM21, ZDHHC6, SELENOI, GART, FBXO41, TSR1, SS18L2,
GHITM, DDX41, ACOT7, ITGB1BP1, ERI1, MRPS15, PAK1IP1, MCCC2, ASNS, TIMM17A, MRPS23, UBQLN2, ENO1, NLN, AHSA1, ENOSF1, ZMIZ1, GORASP2, TBPL1, GSPT1, ABHD6, GPI, GFM2, ANXA7, EIF3B,
IFRD2, NOL7, TSHZ1, TPRKB, SCARB1, CD22, CDC6, PUS7, INTS13, ZNF232, PSMD3, PPP2R1B, SUMO3, ZFAND5, ADCY3, ETF1, DNAJC10, TMEM192, ADSL, ODC1, UTP23, SRP54, MCOLN2, SLC25A26, DNAJB11,
ANAPC15, IER2, DUSP2, PDSS1, ING5, PCMT1, BTG3, MIMS1, POLDIP2, TCTN3, CMSS1, G3BP2, SYNCRIP, RBBP8, BCAT1, NOM1, GEMIN6, ANAPC4, C1orf174, SPCS1, TAF2, FASTKD3, FARSA, NIFK, USP14,
ELP1, PSME3, PARK7, PRKAB1, HSPA9, CHSY1, KATNAL1, PREP, POLR3C, TMEM177, GFM1, MAPK1IP1L, THUMPD3, DUSP11, TOMM22, NAT10, UBE2G2, CSTF1, MLX, SAMSN1, FIGNL1, SF3A1, TMEM135, CCDC137, LIMA1,
MRPL39, DDX1, TMEM97, DCN, XPOT, HMGCR, DKC1, NKAP, PAWR, ASNSD1, IDH3A, ZNF766, LCP1, SLC43A1, SETD6, PRNP, SCML4, ZMYM1, NR2C2AP, FARSB, RAD18, ASAP1, TRIM37, PDCD2L, AFG3L2
